# ERBB2 DRUGINHIBITION MOUSE GSE4066 SAMPLE 1855

Organism: Mus musculus
Source: KEA3, kinase perturbations GEO library
Content: genes that change after a single kinase is perturbed (GEO study)

Genes (269):
1200016E24RIK, Bltp2, Resf1, Rab7b, 5830417I10Rik, 6430548M08Rik, A030005K14Rik, Washc4, Abca1, Abcc9, Abcd2, Acbd3, Acod1, Acsm3, Adam10, Adam8, Adora2b, Ago2, Ahcyl1, AI506816, Aif1l, Amelx, Ankrd1, Ap3b1, Aplp2,
Arhgap6, Arih1, Atp11c, Atxn7, B4galnt2, Baiap2l1, Bcam, Bicd2, Bmp1, Bmp10, Bmpr2, Btbd3, C1galt1, C5ar1, Calcrl, Cald1, Cap1, Cbl, Ccl3, Ccl4, Ccrl2, Cd14, Cd177, Cd300lf, Cd33,
Cd44, Cd99, Cdk2, Clec4e, Clec5a, Cmah, Col12a1, Cpd, Cplx2, Csf3, Csf3r, Csnk1g1, Csnk2a1, Ctnnb1, Cxcl13, Cxcl2, Cxcl5, Cxcr2, Cyp26a1, Cyp3a13, Cyp4f16, Cyp4f18, D530037H12Rik, Ddx3x, Dsc1,
Dsc3, Dsp, Ednrb, Ehd3, Elovl1, Entpd1, Ero1a, Fam107b, Fbxo36, Fgf7, Fgfr1, Fos, Fpr1, Fpr2, Fv1, Fzd1, G0s2, Gabrp, Galm, Galnt2, Gclc, Gfra1, Ghr, Gja1, Gli3,
Glipr2, Glrx, Gm10401, Gm2223, Golt1b, Gpbp1l1, Gpr84, H19, H2-Eb1, Hbegf, Hcar2, Hccs, Hif1a, Hnrnpl, Hsp90aa1, Hsp90ab1, Hyal1, Ifitm1, Ifitm6, Ift20, Igf2r, Igfbp4, Il1a, Il1b, Il1r2,
Il1rap, Il1rn, Itgam, Jak1, Junb, Kat2b, Kdm5a, Kdm7a, Kif21a, Klf3, Klra17, Kmt2c, Kremen1, Krt32, Krtap12-1, Krtap19-1, Krtap19-4, Krtap21-1, Krtap28-13, Krtap5-1, Krtap5-2, Krtap6-2, Krtap6-3, Lats2, Lgals6,
Lgr5, Lims1, Lmnb1, Lmx1a, Lrg1, Lrrk2, Lysmd3, Magt1, Malat1, Met, Mfap4, Mmp10, Mmp12, Mmp13, Mmp19, Mmp8, Mmp9, Mndal, Mob1a, Mrgpra2a, Msn, Mup5, Myo9a, Nedd4, Nrip1,
Nt5e, Palld, Pank3, Pard6g, Pcmtd1, Pi15, Pja2, Pknox1, Plau, Plaur, Plek, Pnpla3, Ppbp, Prkar2a, Prkci, Prpf40a, Ptgs2, Ptx3, Rab10, Rac2, Ralgapa1, Rasa2, Rbm6, Rcor1, Rgs5,
Rnf13, Rps4l, S100a9, S1pr3, Saa3, Samsn1, Scd2, Selenon, Sell, Serpinb2, Serpinb3c, Serpine1, Serpinf1, Serpinh1, Slc15a2, Slc16a3, Slc25a24, Slc35a3, Slc39a6, Slc39a8, Slc7a11, Slfn4, Slpi, Smarcc1, Socs3,
Sox21, Sparc, Spp1, Sptbn1, Srgn, Steap4, Stk17b, Suco, Synpo2, Tcn2, Tfb2m, Tff1, Tfpi2, Tgfbr3, Tgm3, Thbs1, Thumpd1, Tiparp, Tlr8, Tmcc3, Tmem14c, Tnc, Tnfrsf23, Trem1, Trem3,
Trim34a, Trim35, Trps1, Twsg1, U90926, Uba3, Uox, Upp1, Usp22, Usp25, Vcl, Vmn1r44, Vps35, Wdfy3, Wnk1, Zc3h11a, Zdhhc5, Zfand6, Zfp445
